# Bazedoxifene

Organism: Homo sapiens
Source: Enrichr library LINCS L1000 Chem Pert Consensus Sigs
Set type: genes differentially expressed after treatment with a drug or compound
Resource: https://maayanlab.cloud/sigcom-lincs/#/Download

Up-regulated or higher (248):
ABHD4, ACAT2, ACLY, ADAMTS1, ADD3, ADGRE5, ADH5, AFF1, AK4, ALCAM, ALDH2, ALDH3B2, ALDOC, AMACR, ANKRD10, AP3S1, AQP9, ARHGEF3, ARL6IP5, ARMCX1, ARPC5, ATP10D, ATP6V0E1, ATP9A, AUTS2,
BIK, BLNK, C1RL, C2CD2, CALML4, CAMK2N1, CANT1, CAPG, CARHSP1, CASP10, CCL20, CCNG2, CD163, CD9, CDC42EP4, CDK14, CDS1, CEMIP, CFI, CHI3L1, CLC, CLINT1, CLU, CMTM6, CNOT4,
COMT, CRISP3, CSF2RB, CSTA, CTSB, CTSC, CTSS, CXCL2, CXCL3, CYBB, CYFIP1, CYP1B1, CYP51A1, DAB2, DACH1, DAPK1, DDIT4, DHCR24, DHCR7, DPYD, DPYSL2, DUSP3, EBP, EFHC2, EHF,
ELF3, ELOVL6, EMP3, ENC1, EPHA3, EVI2A, EYA1, F2R, FABP7, FADS1, FAM171A1, FAR2, FCGR2A, FDFT1, FERMT1, FKBP14, FLOT2, FMR1, FOXO4, FUT8, G3BP1, GALNT1, GALNT6, GATA6, GATM,
GCA, GLB1, GLRX, GLUL, GM2A, GNAI1, GPNMB, GPR137B, GPX2, HMGCR, HNMT, HP, HSD11B1, HSPA2, IDH1, IDI1, IFI30, IFITM1, IKBKE, IL15, IL1R1, IL1RN, IL2RG, INHBA, INSIG1,
IQGAP2, IRF2, ITGAM, KIAA0513, KRAS, KYNU, LCN2, LDLR, LGR4, LIPA, LITAF, LMO4, LPIN1, LRRN3, LTBP1, LTF, LYPLA1, MAP7, MARCKSL1, MED23, MEIS1, MEIS2, MGAT2, MLLT3, MMD,
MMP12, MMP9, MSMO1, MSRB1, MYB, NCF2, NDFIP1, NHERF1, NME5, NPC2, NRCAM, NREP, NUDT4, NUPR1, NUSAP1, OLFM4, ORAI3, PBX1, PCYOX1, PDP1, PIK3R1, PJA2, PKM, PLAU, PLCB1,
PLPP3, PLXNC1, PPM1H, PROM1, PSTPIP2, QPRT, RAB32, RAB9A, RABGAP1L, RAP2A, RARRES1, RASGRP1, RBL2, RCBTB2, RESF1, RNASE2, RNF43, RTN3, S100A11, S100A8, S100A9, SCD, SCPEP1, SEL1L3, SELENBP1,
SELENOP, SGK1, SLC12A2, SLC15A2, SLC17A5, SLC25A46, SLC2A6, SLC31A2, SLC44A4, SLC7A7, SLPI, SNAP25, SOD2, SORBS2, SORL1, SOX4, SQLE, SQOR, SSBP2, SSX2IP, SYT1, TACSTD2, TAF7, TCAF1, TCEAL1,
TCN1, TFPI, TLK2, TMT1A, TNFAIP3, TNFAIP8, TNFSF10, TNFSF13, TPD52L1, TPM4, TRIB2, TSC22D1, TSPAN1, TSPO, TXNIP, UBQLN2, VNN1, VSNL1, WASL, WFDC2, YPEL5, ZBTB38, ZMIZ1

Down-regulated or lower (244):
A2M, ACAA1, ACD, ACSL1, ADGRF5, ADGRL4, ADIPOQ, ADIRF, ADRB2, AK2, AKR1B10, AKR7A2, AKT3, ANGPT2, AOC3, APBB2, ARG2, ASNS, ASPN, ASS1, ATAD2, BAG2, BOP1, BRCA1, BTG3,
BYSL, CASP2, CBS, CCDC86, CD40, CDC20, CDC25A, CDC45, CDC6, CDH5, CDT1, CFAP20, CHAC1, CLIC5, CNBP, CNPY3, COL15A1, COL1A2, COL3A1, COL4A1, COL4A2, COL6A2, COL6A3, CRYAB, CST6,
CXCL14, CYP26B1, DDX11, DFFA, DHRS11, DLC1, DPH2, DVL1, ECHDC3, EDF1, EDNRB, EEF1A2, EIF3H, EMP2, EPB41L3, EPHA2, EXOSC5, FABP4, FABP5, FANCG, FANCI, FBL, FBXL12, FHL2, FIS1,
FKBP10, FKBP11, FMO2, FOXF2, FXR1, FZD10, GADD45B, GAPDH, GJA1, GLB1L2, GNAS, GNG11, GPC3, GPX3, GPX7, GREB1, GSTT1, GZMB, HAT1, HSPA8, HSPB8, ISCU, ISG15, ITIH5, IVNS1ABP,
JCHAIN, KLF4, KLK10, KPNB1, KRT18, KRT23, KRT8, LIG1, LOXL2, LPL, LUM, MCAM, MCM10, MCM2, MCM7, MCUR1, METTL3, MGP, MLPH, MME, MOK, MRPS2, MRTO4, MT1E, MT1M,
MTCL1, MTERF3, MUTYH, MXRA5, MYBL1, MZT2A, NAT10, NBL1, NDUFA10, NELL1, NID1, NINL, NMU, NOC2L, NOC3L, NOLC1, NOP56, NPM3, NUP155, NVL, NXN, ODC1, P2RY14, P3H2, PACSIN2,
PALMD, PBX3, PDHX, PEG10, PFN2, PHGDH, PHLDA3, PLAAT3, PLN, PLXNA2, PNN, POLD1, POLR1D, POLR2I, POLRMT, POSTN, PPARG, PPRC1, PRKCZ, PRPF4, PRSS23, PTCH1, PTPRM, PUM3, RABGGTB,
RAD51C, RAD54L, RAG1, RAMP3, RASGRP2, RBM34, RET, RFC3, RFC4, RGCC, RGS5, RPF1, RPL10, RPS4Y1, RUVBL1, S100A10, S100A2, SAMM50, SCGB1D2, SCGB2A2, SCNN1A, SCUBE2, SEMA3B, SERPINB9, SESN1,
SFN, SFTPA2, SFTPB, SLC1A1, SLC7A1, SNRPD3, SOX11, SPARCL1, SPEN, SPRED2, SRM, STK39, SYNM, TACC2, TFF3, TGFBR3, THBS4, TIMELESS, TLE2, TM9SF3, TNFRSF10B, TNNC1, TPD52, TPM2, TRIP13,
TRMT1, TSPAN7, TUBB2A, TUBB6, TUBG1, UBE2S, UCK2, UCKL1, UQCRH, USP13, VWF, WDR3, YBX3, YME1L1, ZBTB16, ZDHHC11, ZEB1, ZNF512B, ZNF589
